Tres2015 GSE120898 2
Mus musculus, Enrichr library RNAseq Automatic GEO Signatures Mouse

Study: GSE120898
Set type: genes differentially expressed between conditions of a GEO RNA-seq study

Up-regulated or higher (250):
2610318N02Rik, Abca8a, Ackr3, Acp6, Acvr1c, Acvr2a, Adamts9, Adarb2, Adcy8, Adra1b, Aifm2, Akap19, Akap5, Alcam, Aldh1a3, Amotl1, Ano5, Arfip1, Arhgap36, Arl4a, Asb4, Astn2, Atosa, Atp6v1g2, Auts2,
Avpr1a, B230217C12Rik, B3gat1, Boc, Btbd3, Cachd1, Cacna1g, Cacng3, Calcr, Camk2d, Cd59a, Cdh20, Cdh4, Cdh7, Cdkl1, Celf6, Cemip2, Cep41, Chchd10, Chd9, Chrm3, Cib2, Clstn2, Cnih3, Cntnap4,
Col1a2, Col4a4, Col5a2, Cpne5, Cpne7, Csmd1, Cxcl14, Dchs2, Ddah1, Dgkb, Dlgap2, Dlk1, Dnah2, Dner, Dock10, Dsg2, Dync1i1, Ecel1, Efnb3, Efs, Ehd3, Epha5, Epha8, Ephb6, Ets2,
Fam163b, Fjx1, Frmd7, Gabra3, Gabrg1, Gabrg2, Gabrg3, Garnl3, Gcm2, Gfra1, Gfra2, Gjd2, Gm20422, GM28048, Gnai1, Gpr149, Grem2, Grid2, Grik4, Grm4, Grm7, Gse1, Helb, Hivep2, Hmga2,
Hmgn5, Hs3st4, Hsph1, Icam5, Igfbp4, Igsf21, Inppl1, Insyn2a, Iqsec2, Irs1, Itga6, Kcnh7, Kcnip1, Kcnk13, Kcnq5, Kcnt2, Kctd12, Klf14, Klf5, Klhl29, Ksr2, Lama2, Lancl2, Lcorl, Lgr4,
Lmo4, Lonrf3, Lrat, Lrfn2, Lrp1b, Lypd6, Lypd6b, Magi3, Malrd1, Marchf1, Mark1, Mast4, Meis1, Meis2, Mest, Mmp9, Mrtfb, Msantd4, Msi2, Myh10, Myo16, Myo3b, Ndrg1, Ndrg2, Necab2,
Nell1, Nherf4, Nhsl2, Ninl, Cnp, Nrg3, Nrgn, Nrp1, Nrp2, Nrxn2, Nt5dc3, Ntn1, Nubp1, Ogdhl, Olfm3, Oma1, Osbpl6, Pam, Patj, Pbx1, Pcdh1, Pcdhb13, Pcsk4, Pde1c, Peg3,
Phlda1, Phyhip, Pid1, Pik3c3, Plch1, Plekha7, Plpbp, Pls3, Plxdc2, Plxnc1, Pmfbp1, Pnma8b, Pou2f1, Pou3f1, Ppargc1a, Prkaa2, Prr15, Prrg3, Ptprg, Ptprk, Pxylp1, Rab38, Rabgap1l, Rbbp9, Rcn1,
Reep6, Rgs2, Rnf152, RP24-267I21.3, Rxfp3, Ryr2, Ryr3, Scn3b, Sdk1, Sesn3, Sez6, Sh3rf3, Shisa9, Slc12a5, Slc22a23, Slit2, Smr3a, Sorcs1, Sorcs3, Spats2l, Sphkap, St6gal2, Stk26, Stk32a, Stxbp2,
Sv2c, Syt2, Tbc1d4, Tenm3, Tex9, Tmcc3, Tmem209, Tmem255a, Tmtc2, Tnr, Trbc2, Trhde, Trps1, Trpv6, Tshz2, Tub, Usp29, Vat1l, Vav3, Vstm2b, Wwox, Zdbf2, Zfhx3, Zfp1009, Zfp385b

Down-regulated or lower (249):
Gpr26, Fam241a, Ptpru, Plcl1, Cldn1, Ramp3, Plxnd1, Reln, Gjc1, Trim67, Ptn, H2ac8, Pde7b, Tmcc2, Calcrl, Gal, Grid1, Grk5, Ust, Stk32b, Cntn5, Rgs6, Fkbp1b, Tmem254, Clgn,
Cracdl, Rnd1, Dgkk, Sdc1, Pmepa1, Tenm2, Ppp1r16b, Cdh8, Ntrk2, Spock1, Gm7666, Scn5a, Chst15, Whrn, Nefl, Vcan, Elovl5, Vrk1, 1700001O22Rik, Adgrg5, Adora1, Hpcal1, Ppp2r2b, Nr4a1, Hdac5,
Glt8d2, Mfap3l, Hddc2, Neurl1b, Cntn2, Syt4, Fam177a, Arhgef28, Arhgef3, Rgs4, Pitpnm2, Slc35d3, Serpini1, Gm7420, Rnf169, H2-DMb2, Rnaset2b, Gm14288, Mturn, Gpr37, Kcnf1, Nrep, Kremen2, Map3k4, Slc5a4b,
Lrfn5, Adissp, Flrt2, Mmgt2, Nans, Tpbg, Smim15, Fsd2, Prkcd, Mdga1, Cds1, Ikzf1, Prr16, Tunar, Syt7, Cd2, Ank1, Prss57, Prelid3a, Cxcr4, Frmpd4, Rab30, Dtnbp1, Lratd1, Rps6ka2,
Acp3, Snrpe, Sipa1l2, Rem2, Mgst1, Serhl, Pdzd2, Ankrd6, Tgfb2, Fos, Gpc6, Fblim1, B630019K06Rik, Lratd2, Rasl11b, Frmd6, Nuak2, Tmem132b, Arc, Mboat2, Wnt11, Acadl, Il2rg, Prickle1, Tox2,
Nexn, Lrrtm2, Ctnnd2, Golga7b, Nfs1, Lrrc55, Stk32c, 1700025G04Rik, Rasgef1b, Foxp1, Fndc1, Espnl, Evc2, Hbp1, Tmem150c, Akap12, Filip1, Atf7ip2, Chrm4, Nefm, Plk2, Hunk, Slc22a3, Adra2b, Scn10a,
Rps2-ps10, Atp6ap1l, Nectin3, Zfp521, Mef2c, Tmem74b, Cntn3, Osbpl1a, Mfhas1, Gm5687, Rph3a, Pcdh19, Egfem1, Ajap1, Add2, Brs3, Clmb, Pde10a, Cryl1, Tmem14c, Ube2g1, Rapgef5, Klhl14, Fam20c, Fam163a,
Cdc42se1, Rasal1, Gnb4, Kcnq4, Rnaseh2b, Iqschfp, Pdlim3, Aqp11, Lamc2, Lrrc75a, Heg1, Syndig1l, Colgalt2, Klhl13, Crabp1, Amigo2, Hey1, Fam177a2, Odc1, Il13ra1, Erf, Cdkl4, Map2k1, Ccnjl, Scrn1,
Vwa2, Armh4, Ndufa1, Coro2a, Mylip, Lrch1, Draxin, Kcna6, Adgrl2, Col6a1, Nalf1, Palm, Tmeff2, Kctd4, Stra6, Lmo2, Sox8, Ttll2, Gpm6b, Cdh13, Tafa5, Mrpl33, Scd1, Fst, Smad3,
Dusp7, Emid1, Igfbp3, Unc93a, Mvd, Cntnap3, Ptgfrn, Esrrb, Foxo6, Tenm4, Insig2, Cdk20, Dstyk, Stra6l, Prkch, Crtac1, H2-DMb1, Col25a1, Zfp667, Coch, Pou6f2, Tmtc1, Pip4k2a, Ush2a
